Organism: Homo sapiens
Source: Enrichr library LINCS L1000 Chem Pert
Set type: genes differentially expressed after treatment with a drug or compound
Resource: https://clue.io/

Up-regulated or higher (91):
ABCC10, ADAM11, ADARB1, ADCYAP1, AGK, AGL, ANK1, ANKMY1, APEH, APOBEC3G, ATP2C1, AXIN1, BNC2, BRCA2, CALU, CALY, CAPG, CAPN10, CASC3, CCNA2, CDV3, CFH, CHST10, CLEC4A, COX7A2,
CSF3R, CTNNAL1, CYBB, CYP3A4, DACT1, DCAF6, DCTD, DDR2, DNAH3, DNAH6, DPM2, ECD, EHD2, ENDOU, EPHA3, FASTKD5, FN1, FOXM1, FSCN1, FYN, GFAP, GNAI2, GPER1, GSTA3, HACL2,
HEMK1, HIGD1A, HK1, HMGA2, HSD17B11, HSP90B1, IDUA, IGF2BP2, IL17RC, INE1, ITGA2B, ITPK1, JAK3, KAZALD1, KLK3, KPNA6, LOC1720, MAB21L1, MAP4K1, MAPRE3, MFNG, MPC2, NFATC3, NPAS1, NR3C1,
NRSN2, NRTN, NTRK2, OGFRL1, POLD4, PREP, PRR14, PTBP2, PTGES, PTK2B, RENBP, RHOV, SPAG7, SPOCK3, SULT1E1, SYNGR3

Down-regulated or lower (86):
- ABHD2 (abhydrolase domain containing 2, acylglycerol lipase)
- ACAT2 (acetyl-CoA acetyltransferase 2)
- ACOX1 (acyl-CoA oxidase 1)
- ADAM22 (ADAM metallopeptidase domain 22)
- ADH5 (alcohol dehydrogenase 5 (class III), chi polypeptide)
- AKR1B1 (aldo-keto reductase family 1 member B)
- ALDH3B1 (aldehyde dehydrogenase 3 family member B1)
- ANGPT2 (angiopoietin 2)
- APMAP (adipocyte plasma membrane associated protein)
- APOC2 (apolipoprotein C2)
- APOOL (apolipoprotein O like)
- ARHGAP28 (Rho GTPase activating protein 28)
- ARID5A (AT-rich interaction domain 5A)
- ARL1 (ARF like GTPase 1)
- ATP1B2 (ATPase Na+/K+ transporting subunit beta 2)
- ATXN10 (ataxin 10)
- BCLAF1 (BCL2 associated transcription factor 1)
- C19orf53 (chromosome 19 open reading frame 53)
- C2 (complement C2)
- CA12 (carbonic anhydrase 12)
- CADM1 (cell adhesion molecule 1)
- CALM1 (calmodulin 1)
- CD28 (CD28 molecule)
- CDC40 (cell division cycle 40)
- CEP57 (centrosomal protein 57)
- CETN3 (centrin 3)
- CHCHD7 (coiled-coil-helix-coiled-coil-helix domain containing 7)
- CHI3L2 (chitinase 3 like 2)
- CLDN7 (claudin 7)
- CNIH1 (cornichon family member 1)
- CNTRL (centriolin)
- COBLL1 (cordon-bleu WH2 repeat protein like 1)
- CSGALNACT2 (chondroitin sulfate N-acetylgalactosaminyltransferase 2)
- DCK (deoxycytidine kinase)
- DEPDC5 (DEP domain containing 5, GATOR1 subcomplex subunit)
- DOK4 (docking protein 4)
- DPH2 (diphthamide biosynthesis 2)
- DPP6 (dipeptidyl peptidase like 6)
- DRAM1 (DNA damage regulated autophagy modulator 1)
- DYNC1I1 (dynein cytoplasmic 1 intermediate chain 1)
- EDA2R (ectodysplasin A2 receptor)
- EIF2S2 (eukaryotic translation initiation factor 2 subunit beta)
- EPS8L2 (EPS8 signaling adaptor L2)
- ETF1 (eukaryotic translation termination factor 1)
- ETV6 (ETS variant transcription factor 6)
- FAM149B1 (family with sequence similarity 149 member B1)
- FAM215A (family with sequence similarity 215 member A)
- FBXO9 (F-box protein 9)
- FDFT1 (farnesyl-diphosphate farnesyltransferase 1)
- FKBP4 (FKBP prolyl isomerase 4)
- GABRE (gamma-aminobutyric acid type A receptor subunit epsilon)
- GET1 (guided entry of tail-anchored proteins factor 1)
- GOSR2 (golgi SNAP receptor complex member 2)
- GPX7 (glutathione peroxidase 7)
- GTPBP4 (GTP binding protein 4)
- HADHA (hydroxyacyl-CoA dehydrogenase trifunctional multienzyme complex subunit alpha)
- HLA-DMA (major histocompatibility complex, class II, DM alpha)
- HOMER2 (homer scaffold protein 2)
- KRT31 (keratin 31)
- L1CAM (L1 cell adhesion molecule)
- L1TD1 (LINE1 type transposase domain containing 1)
- LINC01565 (long independently transcribed non-coding RNA 1565)
- LPGAT1 (lysophosphatidylglycerol acyltransferase 1)
- MELK (maternal embryonic leucine zipper kinase)
- NCK2 (NCK adaptor protein 2)
- NPEPL1 (aminopeptidase like 1)
- PKLR (pyruvate kinase L/R)
- RAI14 (retinoic acid induced 14)
- RBM12B (RNA binding motif protein 12B)
- RC3H2 (ring finger and CCCH-type domains 2)
- REEP4 (receptor accessory protein 4)
- REX1BD (required for excision 1-B domain containing)
- RGS2 (regulator of G protein signaling 2)
- RNPS1 (RNA binding protein with serine rich domain 1)
- RPA1 (replication protein A1)
- RPL18 (ribosomal protein L18)
- RREB1 (ras responsive element binding protein 1)
- SH3BP5 (SH3 domain binding protein 5)
- SOX11 (SRY-box transcription factor 11)
- SSBP2 (single stranded DNA binding protein 2)
- TMCO1 (transmembrane and coiled-coil domains 1)
- TNIP1 (TNFAIP3 interacting protein 1)
- WNT7A (Wnt family member 7A)
- WSB2 (WD repeat and SOCS box containing 2)
- XBP1 (X-box binding protein 1)
- ZNF10 (zinc finger protein 10)

Gene list: CPC004 HA1E 6H-BRD-K87343924 (wortmannin)-10.0
